Organism: Homo sapiens
Source: Enrichr library LINCS L1000 Chem Pert
Set type: genes differentially expressed after treatment with a drug or compound
Resource: https://clue.io/

Up-regulated or higher (55):
ARIH1 RAB3GAP1 DNAI2 TAF4 GRIK1 NPRL3 SLC14A2 ADH5 ADAM28 IL27RA NR0B1 ARPC2 GHRHR POLD4 PTK2B BNC2 MELK CYP51A1 CORO1A SRCAP CCL5 ALDH3A2 KIF5C NR0B2 EHMT1
CALM1 APOE EP300 ENTREP3 LY75 PMP22 ANK2 HDC AMZ2 CFH ADCYAP1 HSPH1 CLDN15 ATP6V1F ERGIC3 ANK1 CCR9 DNAH3 ARID4B ALDOB CHRNG CD7 NPBWR2 BMP10 CACFD1
GAPDH EPS8 AURKA IGHM SYNGR3

Down-regulated or lower (32):
ACO2, ANK2, APMAP, ATP5PO, BLK, BNIP3, CALM1, CDC14B, CUL9, DHX29, ENPP1, HLA-DRA, LAMB4, OR2W1, RFC5, SEC22B, SLC26A1, TMEM230, WNT7A, ZNF783, ZNF787, ZNF79, ZNF821, ZNF83, ZNF862,
ZNHIT2, ZNHIT3, ZNHIT6, ZSCAN12, ZSCAN16, ZYX, ZZEF1

Gene set: CPC009 HA1E 6H-BRD-K38483076-10.0
